# Nimesulide-30 mg/kg in Corn Oil-Rat-Kidney-1d

Organism: Rattus norvegicus
Source: Enrichr library DrugMatrix
Set type: genes differentially expressed in rat or human cells and tissues after a compound
Resource: https://ntp.niehs.nih.gov/drugmatrix/

Up-regulated or higher (288):
Abhd14b, Acp2, Acsl3, Acsl4, Acyp1, Adora3, Agrn, Agtrap, Agxt2, Aif1, Ak3, Akr1a1, Akr1b1, Akr7a3, Alpk3, Amacr, Anapc2, Ankrd10, Ankrd13c, Anxa1, Anxa5, Araf, Arf4, Arl2bp, Asic3,
Asxl1, Atp1b3, Atp2b1, Atp5mc2, Atp6ap2, Atp6v1a, Baat, Banf1, Baz1b, Bmp4, Btbd1, C1h11orf58, C1qbp, Ca2, Calm3, Canx, Capn15, Cav1, Cd63, Cd74, Cdc42, Cdipt, Cdkn2c, Cdv3l1, Ces1c,
Chd1l, Chst10, Cisd1, Clcn1, Clcnka, Col4a1, Col4a5, Cp, Cpd, Cpt1a, Cr1l, Crym, Cs, Csrp1, Cth, Cxxc5, Cyp2e1, Cyp4a8, Dab2ip, Dapk1, Dcn, Ddx6, Dlat, Dmgdh, Dnajc9,
Dstn, Dusp2, Dusp7, Dync1i2, Echs1, Eif3h, Eln, Enpep, Epcam, Ephx1, Ephx2, Esd, Faap24, Fah, Fars2, Fcgrt, Fhl1, Fkbp1a, Fmo3, Foxa3, Fxyd2, G0s2, Galnt11, Gatm, Gclc,
Gclm, Gdi2, Ghdc, Gldc, Glod5, Glul, Gsr, Gsta3, Gstp1, Guk1, H1f0, Hadh, Hand1, Hddc3, Herpud1, Hibadh, Hmga2, Hnrnpa1, Hrg, Hspa2, Hspa5, Ibsp, Id3, Idh3g, Igfbp5,
Il33, Inhbe, Inmt, Ivns1abp, Jade1, Katnbl1, Kcna2, Kcnt1, Kmt2b, Kti12, Larp4b, Ldha, Ldhal1, LOC103690178, LOC690109, Lrpap1, Lsm5, Ltbp4, Lypla2, Maf, Marchf6, Marcks, Mat2b, Med1, Mfn2,
Mgat3, Mmp2, Mpnd, Mrfap1, Mrps30, Mrps5, Msl2, Myadm, Ndel1, Ndufb11, Ndufb8, Nedd4, Nid2, Nlgn2, Npc2, Npm1, Nptxr, Odc1, Osgin1, P4hb, Pabir1, Palm2akap2, Paxx, Pcbp1, Pccb,
Pck1, Pcmtd2, Pdia3, Pdk2, Pecr, Perp, Pgap6, Pkd2, Pklr, Plin3, Plpbp, Plpp6, Pmp22, Pnpla2, Popdc2, Ppargc1a, Ppp1cc, Ppp2r1b, Ppp4r3a, Prlr, Prpsap2, Prss8, Psmd6, Ptcd3, Pum2,
Pyroxd2, Rack1, Rai14, Ranbp1, Rbm39, Rere, Retsat, RGD1564906, Rnasek, Rnf181, Rpsa, Rrp7a, S100a4, Sars1, Scn4a, Sec23b, Serpini2, Sert1, Sf3b2, Shmt2, Slain2, Slc22a5, Slc25a10, Slc25a3, Slc25a45,
Slc27a2, Slc29a3, Slc3a1, Slc7a9, Slco1a1, Smad5, Smagp, Smc3, Snx3, Sod1, Sod2, Spag9, Sparc, Spp1, Spp2, Ssna1, Stard7, Stt3b, Sub1, Suclg1, Dst, Swi5, Sypl1, Tacr1, Taf4,
Tagln2, Tent2, Tent4b, Tfg, Thada, Timm8a1, Tle5, Tmbim6, Tmem150a, Tmem50a, Tnf, Tnfsf12, Tns1, Top1, Tpd52l2, Tpm4, Tpt1, Trappc13, Tsen34, Tspan12, Tspan3, Tspan8, Tuba1b, Txnip, Ube2b,
Ubl3, Uqcrc2, Usp33, Usp5, Uty, Vegfa, Vps51, Wbp2, Wdr36, Ypel4, Zc3h15-ps3, Zfp36l1, Zmynd8

Down-regulated or lower (312):
Manbal, Cdhr5, Snx5, Mcrip2, Crat, Ncbp1, Cox19, Slc6a8, Fbxo22, Mrps25, Haao, Psmc4, Atp5f1c, Rps11, Rpl10a, Eif3g, Krt7, Slc6a18, Rida, Nit1, Igfbp3, Txndc15, Slc2a5, Bckdhb, Rnf7,
Bsg, Rps15, Thap4, Slc38a3, Pnp, Rpl6, Khk, Atp5mc1, Fam120a, Cox14, Septin2, Psmb4, Hexa, Rpl32, Dio1, Rps19, Dcxr, Mgst1, Mrps35, Ube2r2, Sesn1, Etfb, Cox17, Mrps33, Ndufaf8,
Hao2, Abcb10, Nrep, Gstt3, C5h1orf210, Acly, Psmd13, Scnm1, Tst, Rpl12, Iah1, Adh1c, Eci3, Rab5if, Rps6, Ndrg1, Tgoln2, Msrb1, Acat1, Rbbp7, Rpl21, Pdcd6ip, Calml4, Hsd11b2, Jagn1,
Atp6v0e2, Apoo, Nipsnap1, Fbxw5, Atp6v1h, Prelid1, Hmgb1, Psat1, Tff3, Bkgd, Bmal1, Ccn2, Use1, Ldhb, Nnt, Calb1, Kiaa1191, Cyb5a, Tfrc, Derl1, Rpl35a, Churc1, Aadat, Pet100, Tmem134,
Uqcc2, Slc19a1, PTHR1, Fahd2a, Sult1c2a, Lamtor4, Dram2, Babam2, Mrpl41, Echdc2, Immt, Serp1, Mrps14, Bri3, Tmem223, Amfr, Ran, Prodh2, Cela1, Ppp1ca, Mrpl16, Copz1, Itm2c, Pacc1, Uso1,
Mrpl15, Gsta2, Acta2, Fibp, Rpl39, Lad1, Egf, Eif2s1, Tmpo, Tsc22d3, Abca2, Ahcy, Pdcd6, Tollip, Grhpr, S100a16, Cops4, Tubb4b, Txndc12, Clpp, Mcee, Vps29, Tbc1d14, Mrpl53, Ino80c,
Defb1, Samm50, Hpn, Folr1, Mrpl17, Acy1, Atp6v1f, Map2k5, Cmbl, Pts, Rtl8a, Psme1, Rin2, Stmp1, Cotl1, Hsbp1, Mrps16, Ggh, Mrpl28, Rab17, Atp5f1a, Sephs1, Lactb2, Sdhb, Rangrf,
Rap1gap, Egln1, Sertad1, Wdr12, Gpx3, Rps3a, Eef1b2, Lamtor1, Grpel1, Atp5mf, Pkig, Polr2f, Ezr, Phldb1, Hcfc1r1, RT1-Da, Serf2, Ciao2a, Id2, Nudt4, Snx2, Tmem256, Aspa, Dusp11, Cpeb4,
Arpin, Clns1a, Zfand6, Uqcrh, Acadl, Plac8, Degs1, Cops9, Rpl10, Umod, Slc22a2, Dpp7, Slc16a1, Cox7b, G3bp2, Micos10, Eif2s2, Tmem126a, Lamp1, Tmed10, Aifm1, Nap1l4, Cisd3, Lypla1, Tmed2,
Pdzd11, Ehhadh, Snapin, Rab11a, Espn, Atp1b1, Mesd, Btf3, Dnajc15, Psmb3, Tpcn1, Dus1l, Lrpprc, Nme3, Ndufb7, Rps20, Fmc1, Chpt1, Tmem14c, Atp6v1c1, Slc22a18, Stmn1, Acadm, C18h18orf32, Ndfip1,
Psma5, Phb2, Ndufa5, Pah, Rps17, Coprs, Macrod1, Anpep, Slc25a30, Bola1, Thnsl2, Pxmp4, Selenop, Mrps7, Sumo3, Atp5po, Rps10, Cxcl12, Lyz2, Naxe, Timm13, Hspe1, Nubp1, Htra1, Supt16h,
Sdhd, Prdx2, Mrpl32, Ybx1, Krcc1, Bola3, Ppp4r1, Psph, Prxl2b, Mrps23, RGD1561181, Cox7a2l, Mmp14, Fbl, Timm10, Phpt1, Hbs1l, Sdf2l1, Fam20c, Rbp1, Dnttip2, Rab11b, Mtch2, Tyrobp, Hikeshi,
Prph, Tbca, Cstb, Anapc11, Park7, Arpc1a, Ctsh, Dph3, G6pc1, Mpp1, Xylb, Psmd12
